Gene set: CPC008 VCAP 24H-vu0410183-2-10.0
Species: Homo sapiens
Database: Enrichr library LINCS L1000 Chem Pert
Set type: genes differentially expressed after treatment with a drug or compound
Resource: https://clue.io/

Up-regulated or higher (127):
AASS, ABCA1, ABCA4, ABCA5, ABCD3, ACO2, ACSL1, ACVR1, ADCY2, ADCYAP1, ADH5, AKR1A1, ALDOB, ANP32E, APMAP, APOE, APPBP2, ASMT, ATP13A3, ATP2B1, ATP2B3, AVEN, BMP1, BNC2, BTN3A2,
CACNG4, CACNG5, CALU, CASP10, CASP6, CBLL1, CCDC92, CCNA2, CD24, CDC14A, CDC25B, CDC45, CDHR1, CDK5R1, CDKN2A, CEP72, CLEC4A, CRADD, CREB3L1, CRHR1, CTTN, CYP2R1, CYP4F11, DNAH6, DNAJC6,
EDDM3B, EDEM3, EFCAB11, EIF1AX, ELOVL2, EPAS1, ERAL1, ERLIN1, ESYT1, ETHE1, EXOG, FAIM, FBXO41, FOXG1, GADD45B, GATD3, GHR, GHRHR, GNG13, GNL2, GPER1, GRN, HADHA, HEMK1, HLA-DMA,
HLA-DRA, HOXB8, ID4, IDH2, IQCH, IQGAP1, ISL1, JPT2, LONP2, LOXL2, LSM14A, MARCKS, MBOAT7, MEST, NABP1, NFKBIA, NKAPD1, NOX4, NPR2, NR4A3, PAX4, PKP3, PLCE1, POLR2B, PPID,
PRKAR1A, PSMA7, PSMB8, PTGDR, PTGES, PTN, PTPRF, RADX, RBM15B, RNASET2, SKIC2, SLC2A6, SMYD3, SNCA, SORBS3, SPACA9, SPAG7, STIMATE, STK10, SYNGR3, TANK, TCP11L1, TENT4A, TLCD3A, TMEM230,
TMEM97, ZNF132

Down-regulated or lower (99):
C1orf116, ODR4, CTTN, CLOCK, RMDN3, CBLB, MSH6, NGRN, ATP6V1D, TLR4, SLF2, MYL9, HPN, BAD, BCL2L10, NR0B2, GRAMD4, PSMG1, PRKACA, DMP1, NR0B1, ANKRD36BP2, ACTB, NIBAN1, PIN1P1,
CDKL5, IFFO1, CABIN1, APBA2, P4HA2, ELF5, ERP44, H2BC4, CUL4B, C2CD2, ALDOA, PRR16, ASB1, UBE3B, ANXA2P3, ZNF821, CHIC2, HPGDS, KCNK15, TMEM242, CALM3, GPRC5B, CNIH1, HNRNPH2, APOOL,
WNT6, GNA11, ATG4B, ZMYM2, SPTAN1, CR2, CD80, ARMCX6, FKBP1A, POLR1HASP, PROS1, INKA2, AAGAB, ZNF839, DPP6, DOK1, FKBP4, STAT5B, IHH, IGSF3, LILRB3, CCND2, DAXX, FCMR, KCTD14,
ATP5PF, FLNB, APBB2, OXCT1, AMH, IL16, AURKA, CD86, CEP290, ARPC5, LAMC3, ZNF862, AJAP1, EML3, CENPC, PAICS, HNRNPL, SRCAP, SMNDC1, DYSF, SZRD1, BDH1, AKTIP, KLHL35
